Gene set: PPP3R2
Species: Homo sapiens
Database: Harmonizome dataset LINCS L1000 CMAP CRISPR Knockout Consensus Signatures
Description: protein phosphatase 3, regulatory subunit B, beta.  (NCBI Entrez Gene Database, 5535)
Link: https://ncbi.nlm.nih.gov/gene/5535
Set type: gene perturbation
Association: gene-gene associations by differential expression of gene A following perturbation of gene B
Measurement: gene expression by L1000 assay

Increased expression (250):
XIC CHGB CAV2 MET CAV1 SNAP25 NRN1 CXCL5 GOLGA8A RNF128 AKR1C3 CDK5RAP3 GRIA2 ALDH1A1 CP NRCAM GSTA1 SPINK1 RGS5 MMP2 SLC2A5 AQP1 STC2 OGT NEAT1
IRS2 BEX1 INSR SCD5 PTHLH COL15A1 PGGHG FNDC3B SEC14L1 EGR1 AKR1B10 TM4SF1 NTRK2 CLDN1 SERPINA1 ATP1A2 HACD3 RBM34 SOX11 VSNL1 MMP10 KRT23 EHD3 GLA SLPI
PLXND1 MARCHF6 PNN STAB1 TRIB3 EIF6 ZBED2 TENT5A IGF2BP3 CASP2 ASNS CASP10 PFKFB3 SNRNP70 MEF2C OXTR ZFC3H1 FABP7 ANO1 LGALS4 PCDH9 CD14 KCNJ16 SCGB2A2 HYOU1
ALB SRSF1 AKR1C1 GBA1LP SELENOP CCND2 ZNF589 TSPAN7 RTN2 EIF2S3 EMP1 ANGPT2 ACSL4 MAP3K7CL GABRE CANX AKR1C2 OPHN1 CTNNAL1 TAGLN KCNK3 PCSK1 NPEPL1 CTSZ CALB1
CHD7 EDNRB TCF4 NEFM SIRPA PLK2 PELI1 COL1A2 CFD SLC75A1 ASPH GPRC5B MAN2A1 EPB41L3 ZNF638 SUN1 INHBB AMPH SGCG DST BCL6 SPTBN1 PAX6 NARS1 VSIG4
ZMYM2 TMEM176B CX3CL1 ACTB MAGEA4 CYP26B1 CREB3L2 FUT1 PARP4 SRSF5 FBN2 CCNL2 FHL1 PCSK5 CD163 AICDA ITGA7 NIPBL ITIH5 OGA HMGB1 CDH5 NOVA1 ARID1A SLC12A2
FXYD5 CRYAB TNFRSF10B ZNF711 KCNB1 SAMD4A CES1 ASS1 TM4SF4 TIMP1 PLXNB2 APOLD1 MTF2 IRAK1 KLHL41 RGS13 NIT1 VWF UCP2 RSF1 PUM1 FGD6 SLC17A7 TAX1BP1 TNFSF10
PAK1 RSRC2 GALNT7 NES MYO1B MKI67 TTN TUBA4A ACTC1 ACADVL TESC ALG13 CDK5R1 TRIO STAT6 CRP FXR1 DDX3X TGFB2 SCGB1D2 TNS3 PNISR KRT17 TARS1 KCTD14
CADM1 SMC1A STIP1 PXDN H2AC6 DROSHA ALAS1 TBL1XR1 NPTX2 DMD ZFAND5 SEMA6A PRRC2C H2BC12 MYH11 CDKN1A IRS1 PLVAP EHHADH TNNC1 KRT7 APOD PCMTD2 MCM2 RBM26
KLF5 KLK10 DKK2 USP9X MECOM OLFM1 PLAAT1 CD93 SETD5 HSPA9 TENT4A PHLDA1 PIP EIF4G1 FLT1 CPB1 LUC7L3 GOLGA8H ANXA4 INHBE ADAM22 CYP2C8 EMC2 RBM39 NEUROD1

Decreased expression (250):
NVL RPS4Y1 SLC39A8 CCL5 IMPA2 S100A7 DEGS1 BPHL IL7R KLRB1 TMEM45A MLF1 CHKB DCXR HOXB13 NINJ2 SKIC8 LXN EMX2 FAM162A CD2 HSD11B2 IDH2 THBS1 PRKAR2B
ACSM3 GSTM3 HSPA2 LPAR1 HERC5 ECI2 ALDH1A3 PLBD1 SELL TMEM14B PTGES AMD1 CA12 GZMK NPY TIMM22 DIPK1A ACAT2 TARP CCN5 CXCL12 POLE2 MPC1 CIRBP DNAJC12
LGALS13 ANXA6 HOPX CDH3 CD69 CPVL PITX3 SNCA FAM171A1 SERPINE2 ADI1 SIRT5 PRKACB ICAM2 RASGRP1 CALML5 SLC4A4 GAS1 PLGRKT LTF TNFAIP3 DCK CYCS NSL1 CD3D
STEAP1 CYFIP2 PSME1 GPR137B SRPX CCP110 NRGN GCH1 LAGE3 NAT1 KCNJ15 P4HA1 GMPR CEP70 METRN TEX30 IL2RG ABCC4 MOXD1 HS2ST1 GTPBP8 SLAMF7 ZNF185 FBLN1 RPA2
PCSK1N BAMBI ASH2L THAP11 RNF144A PPP2R3C NBL1 SERPINF1 LORICRIN COLEC12 DSP ENO2 SLC44A4 RGS1 GCA GREB1 SFRP4 TENT5C ZNF239 MB LTBP1 KLK3 CRISPLD2 CD9 LAPTM4B
ERI2 LAMP3 CMC2 CETN2 ADH5 CGA VCAM1 BCL11B NIPSNAP1 GZMA RPP40 OSBPL8 LYRM4 PAK1IP1 HOXC10 PRKCQ TSNAX CREBL2 TTLL1 CCL19 CST7 DLEU1 IFT27 PIR CCDC85B
COG2 RAPSN TMT1A IFT52 DET1 APOBEC3G SRC BDH2 RDH11 NDUFA3 ASF1A RPL26L1 LSM5 DDIT4 PDE4D SELENOW EAPP COPS4 IER3IP1 PITPNC1 TXNDC9 CCR7 MARCKSL1 CRYL1 SIVA1
TNFAIP8 POLB FGFR1 TOX3 TSPYL4 TNFSF13B SERPINB6 LGMN LYRM1 ABHD4 NDN BCR ALDH6A1 SLC6A8 GLRX5 NDRG1 KRT10 NGRN LRRC15 CD38 CIB1 CGRRF1 GLO1 PHYH EAF2
LDOC1 PIP4K2A P3H4 PACSIN3 FTH1 NR1H2 TMEM165 SPINK5 CRYM ODC1 TRAK2 PTTG1 CTSH FKBP10 SEC23A LIMCH1 COL9A3 WASHC3 RAP1GDS1 SRGN RAB4A CHST2 GSTA4 MRS2 BBOF1
TUBB2A RLIG1 RAB20 CEL BNIP3L ACOX2 KDELR3 CD48 HSD17B8 ST3GAL4 TSPYL5 TMEM38B SERPINI1 LAMP5 GAMT DCN IFIT5 SIDT1 PDGFRL AURKA GTF2E1 SF3B5 RWDD2B PRR7 WFDC1
